Organism: Homo sapiens
Source: Harmonizome dataset Tahoe Therapeutics Tahoe 100M Perturbation Atlas
Set type: drug perturbation
Association: gene-drug perturbation associations by differential expression of gene following drug perturbation
Measurement: gene expression by RNA-seq

Increased expression (100):
- MT2A (metallothionein 2A)
- MYH9 (myosin heavy chain 9)
- NSUN6 (NOP2/Sun RNA methyltransferase 6)
- CXCL8 (C-X-C motif chemokine ligand 8)
- ITGB1 (integrin subunit beta 1)
- AREG (amphiregulin)
- LAMB3 (laminin subunit beta 3)
- MCL1 (MCL1 apoptosis regulator, BCL2 family member)
- ARIH1 (ariadne RBR E3 ubiquitin protein ligase 1)
- TES (testin LIM domain protein)
- HSP90AA1 (heat shock protein 90 alpha family class A member 1)
- HNRNPA2B1 (heterogeneous nuclear ribonucleoprotein A2/B1)
- BLZF1 (basic leucine zipper nuclear factor 1)
- DSCAM (DS cell adhesion molecule)
- TPT1 (tumor protein, translationally-controlled 1)
- KCNMA1 (potassium calcium-activated channel subfamily M alpha 1)
- ABL2 (ABL proto-oncogene 2, non-receptor tyrosine kinase)
- ENO1 (enolase 1)
- INTS6 (integrator complex subunit 6)
- RPS3 (ribosomal protein S3)
- STC1 (stanniocalcin 1)
- NABP1 (nucleic acid binding protein 1)
- EIF1 (eukaryotic translation initiation factor 1)
- CALM1 (calmodulin 1)
- RABGEF1 (RAB guanine nucleotide exchange factor 1)
- HOMER1 (homer scaffold protein 1)
- TOP1 (DNA topoisomerase I)
- MYL12A (myosin light chain 12A)
- NAP1L1 (nucleosome assembly protein 1 like 1)
- ELL2 (elongation factor for RNA polymerase II 2)
- SPAG9 (sperm associated antigen 9)
- HSP90B1 (heat shock protein 90 beta family member 1)
- LAMA4 (laminin subunit alpha 4)
- PYGL (glycogen phosphorylase L)
- PPP1R15A (protein phosphatase 1 regulatory subunit 15A)
- SEC61G (SEC61 translocon subunit gamma)
- VCL (vinculin)
- SRSF5 (serine and arginine rich splicing factor 5)
- HSP90AB1 (heat shock protein 90 alpha family class B member 1)
- DDX5 (DEAD-box helicase 5)
- AKAP12 (A-kinase anchoring protein 12)
- LMO7 (LIM domain 7)
- TPI1 (triosephosphate isomerase 1)
- BZW1 (basic leucine zipper and W2 domains 1)
- CEMIP (cell migration inducing hyaluronidase 1)
- HSPA8 (heat shock protein family A (Hsp70) member 8)
- NR4A3 (nuclear receptor subfamily 4 group A member 3)
- ZSWIM6 (zinc finger SWIM-type containing 6)
- GAPDH (glyceraldehyde-3-phosphate dehydrogenase)
- SLTM (SAFB like transcription modulator)
- BNIP3L (BCL2 interacting protein 3 like)
- SIK3 (SIK family kinase 3)
- CSNK1A1 (casein kinase 1 alpha 1)
- RPL37A (ribosomal protein L37a)
- RPL23 (ribosomal protein L23)
- LAMC2 (laminin subunit gamma 2)
- EZR (ezrin)
- KRT18 (keratin 18)
- ATP1B3 (ATPase Na+/K+ transporting subunit beta 3)
- PLEC (plectin)
- MYL6 (myosin light chain 6)
- EXT1 (exostosin glycosyltransferase 1)
- YWHAB (tyrosine 3-monooxygenase/tryptophan 5-monooxygenase activation protein beta)
- PSMA7 (proteasome 20S subunit alpha 7)
- RPS12 (ribosomal protein S12)
- BMP6 (bone morphogenetic protein 6)
- RPS8 (ribosomal protein S8)
- HNRNPH1 (heterogeneous nuclear ribonucleoprotein H1)
- RPS2 (ribosomal protein S2)
- GOLGB1 (golgin B1)
- ANKRD11 (ankyrin repeat domain 11)
- ATP2B1 (ATPase plasma membrane Ca2+ transporting 1)
- SRRM2 (serine/arginine repetitive matrix 2)
- RPLP0 (ribosomal protein lateral stalk subunit P0)
- SYAP1 (synapse associated protein 1)
- SON (SON DNA and RNA binding protein)
- MYL12B (myosin light chain 12B)
- DSPP (dentin sialophosphoprotein)
- FZR1 (fizzy and cell division cycle 20 related 1)
- CALM2 (calmodulin 2)
- BRD2 (bromodomain containing 2)
- PRRC2C (proline rich coiled-coil 2C)
- MKNK2 (MAPK interacting serine/threonine kinase 2)
- SFPQ (splicing factor proline and glutamine rich)
- MORF4L2 (mortality factor 4 like 2)
- ETS1 (ETS proto-oncogene 1, transcription factor)
- SLC38A2 (solute carrier family 38 member 2)
- NTSR1 (neurotensin receptor 1)
- RPL35A (ribosomal protein L35a)
- ATP5F1E (ATP synthase F1 subunit epsilon)
- S100A10 (S100 calcium binding protein A10)
- HSPD1 (heat shock protein family D (Hsp60) member 1)
- NUCKS1 (nuclear casein kinase and cyclin dependent kinase substrate 1)
- PABPC1 (poly(A) binding protein cytoplasmic 1)
- MSN (moesin)
- PTMA (prothymosin alpha)
- MAP7 (microtubule associated protein 7)
- GPATCH2L (G-patch domain containing 2 like)
- AMOTL2 (angiomotin like 2)
- HNRNPA1 (heterogeneous nuclear ribonucleoprotein A1)

Decreased expression (100):
ERO1A, EGFR, GPRC5A, TXNRD1, LRP1B, FTH1, EFNA5, PTPRM, NDRG1, ZMYND8, AKR1C1, CYP24A1, GCLC, FNDC3B, OSMR, IGFBP3, NAMPT, TMEM165, TMTC2, FAM13A, RICTOR, SCD, SEMA4B, BIRC3, DDX17,
P4HA1, TNS3, RNF213, PATJ, SMAD3, SOD2, PTGS2, CES1, NRIP1, LIMCH1, NCOA3, TPD52, PTPN12, AGAP1, RIN2, KCMF1, KDM2A, PDE4D, ANXA2, ACSL3, PARD3, SLMAP, SHANK2, SLC38A1, EGLN3,
CST3, LPP, ABCC3, ARHGAP32, RAB27B, ELF3, SLC7A11, RAB10, MAP3K5, USP34, PTPRJ, PTEN, PDE8A, TBC1D8, AHNAK, PLOD2, TRIM56, RNF145, CSGALNACT1, CAV1, BMPR2, LGALS12, BIRC6, MX1, PHLDA1,
KRT7, ADAM9, ADGRF1, THSD4, ARID2, ELF2, CCSER1, GPC6, RNF19A, VOPP1, PARP14, DOCK5, NT5C2, APP, ABCC1, PKM, CUX1, CCND1, AFF1, BRWD1, PACS1, FRY, BRWD3, PPP2R2A, ZNF292

Gene list: Clonidine (hydrochloride)_NCI-H1573
Clonidine (hydrochloride) perturbation in NCI-H1573 cell line (Tahoe Therapeutics)
